MYC SILENCING HUMAN GSE22139 CREEDSID GENE 1007 DOWN
Homo sapiens, ChEA3 benchmark signatures

Content: genes that go down after a single transcription factor is knocked out, knocked down or overexpressed (GEO study)

Genes (248):
AATF AHSA1 ALDH1A3 AMIGO2 ANP32B AP2M1 ATF4 ATP5MC2 ATP5ME ATP5MK ATP5PD ATP5PF ATP5PO ATRAID BCAT1 BEX1 BOLA2 BTF3 BZW2 CCL2 CCT2 CCT5 CCT7 CCT8 CDC20
CKS2 CMSS1 COL1A2 COX6A1 COX6B1 COX7A2 COX7B2 COX7C CTHRC1 CTNNAL1 DDX21 DDX47 DLGAP5 EEF1A1 EEF1B2 EFEMP1 EIF2A EIF2B1 EIF3CL EIF3G EIF3H EIF3I EIF3K EIF3L EIF4B
EIF6 ELOC EMG1 EZR FAU FBL FLOT1 FTSJ3 GAPDH GNL3 GPX4 H3-3B H4C3 HMGN1 HNRNPC IARS1 IL13RA2 IMP4 ISCU KARS1 KPNA2 LDHB LSM7 LYPLA1 MEST
MET MFAP2 MGST1 MPLKIP MRPL3 MRPL33 MRPL36 MRPL47 MRPL51 MT-ND3 MT1E MT1HL1 NACA NARS1 NCBP2 NDUFA12 NDUFA9 NDUFB5 NDUFB9 NDUFS6 NEDD8 NME1 NME1-NME2 NNMT NOL11
NOP53 NOP58 NPM1 NSA2 NUDC NUP37 OCIAD2 ODC1 OST4 PDCD10 PET100 PFDN5 PFN2 PHB2 POLR2H POLR2J POMP POP5 PPIA PPP1CC PRDX1 PRMT5 PSAT1 PSMA1 PSMA6
PSMB3 PSMB5 PSMB7 PSMC5 PSME1 PSME2 PTGES3 PTMA PTMAP5 PTTG1 PXDN RACGAP1 RACK1 RAN RFC4 RPF2 RPL10A RPL11 RPL12 RPL13 RPL13A RPL13AP6 RPL17 RPL18 RPL18AP3
RPL19 RPL21 RPL22 RPL22L1 RPL23 RPL23A RPL24 RPL26 RPL27 RPL28 RPL29 RPL3 RPL30 RPL31 RPL32 RPL34 RPL35 RPL35A RPL36 RPL36A RPL36AL RPL37 RPL37A RPL38 RPL4
RPL41 RPL6 RPL7A RPL8 RPL9 RPLP0 RPLP2 RPS13 RPS14P3 RPS15 RPS15A RPS16 RPS17 RPS18 RPS19 RPS2 RPS20 RPS21 RPS24 RPS25 RPS26 RPS29 RPS3 RPS3A RPS5
RPS6 RPS7 RPS8 RRM2 RUMY4 RUVBL1 RUVBL2 S100A16 SERBP1 SF3B6 SLC25A21 SLC25A3 SLC25A5 SLC38A2 SLIRP SNHG16 SNHG6 SNRPC SNRPD2 SNRPF SNRPG SNURF SOD1 SPANXA1 SPANXB1
SPANXC SRP68 SSRP1 STOML2 TFRC TMA7 TOMM5 TOMM7 TOMM70 TRIP13 TRMT112 TUBA1C TUBA4A UAP1 UBA52 UBE4A UBL5 UGCG UQCRH UQCRQ WDR3 XPOT YWHAQ
